# TWIST2 MUT N HUMAN GSE16524 CREEDSID GENE 2262 DOWN

Organism: Homo sapiens
Source: ChEA3 benchmark signatures
Content: genes that go down after a single transcription factor is knocked out, knocked down or overexpressed (GEO study)

Genes (203):
ACTA2 ACTC1 ACTG1 ADM AKR1B1 AKR1C1 AKR1C3 ALDH1A3 AMIGO2 ANXA2 APCDD1 ARF4 ATP5MK ATP6V0E1 ATP6V1F B2M BASP1 BEX3 BNIP3 BTG1 CA12 CALM2 CCL2 CD24 CD63
CEBPB CEMIP CFL1 CHN1 CLEC2B CMPK2 COL8A1 CRABP2 CSRP2 CTSH CTSK CXCL1 CXCL8 CYTOR DBI DCAF6 DCN DDIT4 DPP4 DSP EEF1A1 EEF1A1P9 ENO2 EPDR1 FABP3
FDFT1 FDPS FMOD FN1 FST FTH1 FTH1P5 FTL GAPDH GJA1 GPNMB GSTO1 H2AC19 H2BC12 HEBP1 HLA-A HLA-B HLA-C HLA-E HLA-J HSPB1 HTRA1 HUWE1 ID2 IDI1
IER3 IFIT1 IFITM1 IGFBP2 IGFBP3 IGFBP7 IL13RA2 IL6 ISG15 KLK7 KRT14 KRT17 KRT5 KRT6A KRT6B KRTAP1-5 LDHA LGALS1 LUM MIF MMADHC MMP1 MMP3 MPC2 MSMO1
MT-ATP6 MT-CO2 MT-ND2 MT-ND3 MT-ND4 MT1HL1 MT2A MUCL1 MX1 MYL12B MYL9 NAMPT NDRG1 NFKBIA NMB NUPR1 OAZ1 OXTR P4HA2 PALLD PAM PDLIM1 PFKFB3 PGAM1 PGK1
PLIN2 POSTN PPIA PRNP PSG1 PSG3 PSG5 PSG6 PSG9 PTGDS PTGS2 PTX3 QPRT RAB13 RABAC1 RAI14 RGCC RNASEK RND3 RPL13AP6 RPL23A RPL27A RPL30 RPL31 RPL34
RPL37A RPL39 RPL41 RPL6 RPL9 RPLP0 RPLP1 RPS13 RPS17 RPS18 RPS20 RPS23 RPS24 RPS27 RPS4X RPS4Y1 RSAD2 RSPO3 S100A11 S100A2 S100A4 S100A6 S100A7 SAT1 SEC61G
SERPINE1 SERPINE2 SERPINF1 SFN SFRP2 STC1 SYNPO2 TAGLN TCEAL9 TFPI2 TGFBI THBS2 TMEM176A TMEM176B TMEM45A TNFAIP6 TOMM7 TP53I3 TPI1 TPM2 TPT1 TVP23B TWIST2 TXN UBB
UBC VEGFC VIM
